Characterization Protac Directed Brafv600E GSE148500 3
Homo sapiens, Enrichr library RNAseq Automatic GEO Signatures Human

Study: GSE148500
Set type: genes differentially expressed between conditions of a GEO RNA-seq study

Up-regulated or higher (250):
GASK1B, PCSK6, ITGA4, MOXD1, SOX6, MXD4, ABCB9, GLI3, PDE7B, DGLUCY, KCNJ10, CUBN, EXTL1, ALPK1, ENPP2, PCDHGC3, TMEM150A, ROBO2, CRYL1, PRELP, RP11-206P5.2, NEUROG2, CADM1, NCALD, SYT11,
ZEB2, PLP1, MTUS1, MMP8, ST6GALNAC2, ARHGEF9, RAB26, LRRC17, FAM78B, SIPA1L2, GAREM1, TRIM9, CERS4, LAMB3, TXNIP, TP53INP1, H2AC19, PDE1C, PLPP3, UBA7, ADAM23, MCC, STAT2, ZNF773, JAKMIP2,
PDGFRB, DNAH9, TGFBI, PRKD1, CFI, TMT1A, CYFIP2, PCDH10, ARMC9, CHI3L2, COL5A3, PCDH7, DKK3, GAB2, MGAM2, TRPM3, TP53INP2, PRKCD, HMGCR, LSAMP, COL16A1, EEIG1, LAMA2, SLC25A42, KDR,
DHRS3, HLA-DOA, LYST, ZNF488, ETS1, DAG1, COL8A1, ABCB4, SLC23A2, SPP1, OSBPL7, PLCD4, TAOK3, BFSP1, SOX4, ADD3, RP11-295K3.1, ALCAM, SULF1, TENM3, FER1L4, GALNT5, FLRT1, THNSL2, TAC1,
SLC13A3, DEPP1, GRIK2, ROPN1B, SLC12A8, TLCD2, CERT1, HECW1, GAS7, C3, WBP1, FGF1, IL16, FBN1, HSPA12A, SESN3, TMPRSS5, KIF13A, GPNMB, CD36, COL11A2, PRUNE2, PPP2R2B, HLA-DMB, FAXDC2,
ABAT, QPRT, MAGED2, SGCD, SRGAP3, KIAA0319L, TRPM8, FHDC1, TCTA, BMF, FREM2, HLA-DQA1, KLF9, P2RX7, PTPRZ1, RHOJ, MMP2, CD59, ROM1, STON1, TMEM198B, SLC1A4, TMEM178B, GRAMD2B, CYP1B1,
SLC16A4, ARHGEF10L, SORT1, PCSK2, OLFML2A, SLC35F1, TFAP2B, POU6F2, ORAI3, NREP, ERV3-1, IRF4, CDH19, CLEC18A, PLEKHS1, PRSS23, NEK9, RNF213, MGP, KLHL3, CDH10, YPEL2, NFATC2, TNS3, A2M,
ATP1B2, MMP24OS, ZNF629, ANK3, VCAN, RASGRP3, PKNOX2, ADAMTSL4, KIAA1755, MEF2C, SHISA4, SIDT2, RNF150, MAP1B, DLEU7, SLFN5, SLC44A2, C10orf90, JUN, KSR2, MR1, CYP27A1, SEMA3C, PODXL, MINDY1,
ZNF536, ZNF608, CCN3, ARSD, CAPN3, CPS1, STING1, ITIH6, LZTS1, ALDH3B1, ARHGEF37, PLEKHB1, PHACTR1, GDF11, ABHD2, MVP, KAT2B, RASSF4, TMEM229B, COL5A2, IRF9, BACE1, TRIM4, DCN, VPS13D,
TUBA1A, IGFBP5, VGLL4, COL4A5, BSCL2, TSPAN15, CLIP3, LCTL, ASB9, VPS39, ANKDD1B, ARHGEF6, SERPINF1, MTHFR, STARD13, PYGL, DCT, DALRD3, KCNN3, TRAK1, COL14A1, INTS4P2, SOX2, HS6ST3, TSPAN11

Down-regulated or lower (250):
E2F2 WEE1 ZWINT WDR76 TCF19 ZFP36L2 HJURP PLAUR MYO1E SGK1 TYMS AJAP1 ITIH5 CEMIP2 SLBP BLM SMAGP SPC24 TNFRSF10A LRATD2 PTGES ORC1 KIAA0040 EPHA2 PDZD2
ASAP3 RFWD3 TGFA TCOF1 HSPH1 PXN MRPS30 DKC1 MSH2 ABHD17C STX1A ETV4 KCNQ5 AEN MELK IVNS1ABP HMGA1 CORO2B ANO1 PDE9A MCM4 PPP1R18 GINS4 PPRC1 NPAS2
ITPRIPL1 PRMT2IP PFKFB3 GRAMD1B SNRPB2 PFDN2 LRIG3 SDC3 DSN1 MAFF TBL1X CDC6 DSCC1 EGR3 ADAMTS16 MYADM IGFBP3 BRCA1 BRI3BP EGR1 PAPSS2 TFB1M SHISA2 FOSB TCP1
AKAP12 PIM1 KIF23 MCMBP TBC1D4 NT5E HIPK2 CLSPN ASF1B KNTC1 PCNA CPAP MCM6 GMNN EXOSC2 GRB10 MCM7 KCNN4 NEMP1 CEMIP TOP1 TINAGL1 POLD3 CDCA5 SACK1D
LYAR NTM NEDD4L TFAP2C STC2 VEGFA TRIP13 DUSP6 BAIAP2L1 TFRC LIF LMNB1 ST3GAL1 CCN1 SDC1 CDK2 SHCBP1 CD55 CCN2 HASPIN CDCA4 RMI2 SLC20A1 CDC45 RFC4
RFC2 TLR4 E2F1 KRT81 FAM107B GMPS ITGB3 E2F7 UCN2 EXO1 UHRF1 SFRP1 MANSC1 CACYBP RRM2 POLQ POLE DCLRE1B UBE2C CDCP1 FEN1 MTHFD2 DTL IER3 SLC43A3
KCTD15 CKS1B LHX1 KRT80 CBX2 VRK1 DDX11 TICRR COL4A1 TIMP3 NETO2 SIRPB1 PRIM1 GPR153 PUM3 GINS2 GNG4 GNE ITGA1 LPL NRCAM NCS1 EYA1 SACK1G CTPS1
SYTL5 MCM10 TM4SF1 CDC25A WDR62 ASNS HSPA8 NUP88 KIF21B JAG1 IL13RA2 FOSL1 INHBA FST NCAPG SLC1A5 MRTO4 KIF18B SLC7A1 NDE1 RAD54L GPT2 SOX11 UBASH3B ORC6
GEMIN5 SLFN11 UBN1 FKBP4 PXYLP1 ACTN1 MSH6 ADGRF1 SPATS2L MYO19 EZH2 GARS1 CALB2 WIPF1 CHAF1A ERRFI1 PNP THSD4 NUP205 LEF1 TRIB2 IFNGR2 TNFRSF12A EPHA4 SPRY4
LRP8 FANCI ADAM19 UNG NCAPD3 ALDH1A3 ARNT2 ROBO4 MCL1 DDIAS SH2B3 PHC2 RAD51 SLC1A1 ATAD2 CDC42EP3 MEX3A LDLR TNFRSF21 BRIX1 GPRC5A CCND1 SERPINE2 AMACR CTDSPL
